Organism: Homo sapiens
Source: Harmonizome dataset CMAP Signatures of Differentially Expressed Genes for Small Molecules
Set type: small molecule perturbation
Association: gene-small molecule associations by differential expression of gene following small molecule perturbation
Measurement: gene expression by microarray

Increased expression (98):
ADCY1, AGGF1, ARFRP1, ARHGEF11, ARL14, ASB1, AVPR1A, BLZF1, BRF2, CASZ1, CDC40, CDC42BPA, CDK3, CPPED1, CTSD, CWF19L1, DBP, DCLRE1A, DDX31, DENND2A, DNAJB2, ELMO2, ETS2, FAM53B, FAS,
FGFR1, FGFR2, FLJ22184, FOXG1, FUT4, FUZ, FYB1, GLCE, GPR161, GSTA1, HDAC9, HNMT, HOXB6, IFT25, IL1RAP, ING4, INPP5B, IQCE, IRF2BP1, IRF4, KAT5, KDM4B, LAMC2, LIG3, LIG4,
LMF1, LOC644450, LYPD3, LYST, MAFF, MAGOH, MAOA, MAP2K7, MMP9, MRTFA, MXRA8, NCAPH2, NEAT1, NF2, NSD3, NUDT6, OSGEPL1, PCBP4, PDGFB, PHC1, PLK3, PPIL2, PTK6, R3HDM1, RBM3,
RNF41, RUNX1, SCARB2, SGSM3, SIDT2, SIRT6, SLC29A1, SLC38A7, SLC43A3, SPO11, SWAP70, TAGLN3, TCF7L2, TNFRSF10B, TREX1, TTLL5, UTY, WIPI1, WIZ, ZBTB39, ZMYND8, ZNF552, ZNF574

Decreased expression (99):
- SETD1A (SET domain containing 1A, histone lysine methyltransferase)
- PLEKHG6 (pleckstrin homology and RhoGEF domain containing G6)
- POLM (DNA polymerase mu)
- SOX12 (SRY-box transcription factor 12)
- KLHL28 (kelch like family member 28)
- MRAS (muscle RAS oncogene homolog)
- MOCS3 (molybdenum cofactor synthesis 3)
- MCM9 (minichromosome maintenance 9 homologous recombination repair factor)
- USP19 (ubiquitin specific peptidase 19)
- GRTP1 (growth hormone regulated TBC protein 1)
- PLXNA3 (plexin A3)
- MX1 (MX dynamin like GTPase 1)
- EXD3 (exonuclease 3'-5' domain containing 3)
- SCD5 (stearoyl-CoA desaturase 5)
- DEPTOR (DEP domain containing MTOR interacting protein)
- VGF (VGF nerve growth factor inducible)
- ZNF137P (zinc finger protein 137, pseudogene)
- ANKRD2 (ankyrin repeat domain 2)
- APOH (apolipoprotein H)
- OSGIN1 (oxidative stress induced growth inhibitor 1)
- CCRL2 (C-C motif chemokine receptor like 2)
- SH2D2A (SH2 domain containing 2A)
- KLHL25 (kelch like family member 25)
- GPATCH3 (G-patch domain containing 3)
- ZNF862 (zinc finger protein 862)
- OTUD3 (OTU deubiquitinase 3)
- ZNF280D (zinc finger protein 280D)
- IL17RB (interleukin 17 receptor B)
- YPEL1 (yippee like 1)
- FANCF (FA complementation group F)
- BRAF (B-Raf proto-oncogene, serine/threonine kinase)
- FZD10 (frizzled class receptor 10)
- ZMAT5 (zinc finger matrin-type 5)
- SULT2B1 (sulfotransferase family 2B member 1)
- MYBPC3 (myosin binding protein C3)
- MYO1F (myosin IF)
- BTNL3 (butyrophilin like 3)
- DLL3 (delta like canonical Notch ligand 3)
- ARHGEF10L (Rho guanine nucleotide exchange factor 10 like)
- MX2 (MX dynamin like GTPase 2)
- NXPH4 (neurexophilin 4)
- MYRIP (myosin VIIA and Rab interacting protein)
- ODAD2 (outer dynein arm docking complex subunit 2)
- ZNF286A (zinc finger protein 286A)
- ALPK1 (alpha kinase 1)
- CYP27A1 (cytochrome P450 family 27 subfamily A member 1)
- CXCL3 (C-X-C motif chemokine ligand 3)
- PSORS1C1 (psoriasis susceptibility 1 candidate 1)
- CELSR2 (cadherin EGF LAG seven-pass G-type receptor 2)
- CLTCL1 (clathrin heavy chain like 1)
- ATXN8OS (ATXN8 opposite strand lncRNA)
- GPR3 (G protein-coupled receptor 3)
- CYP2W1 (cytochrome P450 family 2 subfamily W member 1)
- YY2 (YY2 transcription factor)
- IFI6 (interferon alpha inducible protein 6)
- SPAG7 (sperm associated antigen 7)
- CADPS2 (calcium dependent secretion activator 2)
- HIVEP3 (HIVEP zinc finger 3)
- SPIDR (scaffold protein involved in DNA repair)
- SLC68A1 (solute carrier family 68 member 1)
- NRSN2 (neurensin 2)
- DUSP8 (dual specificity phosphatase 8)
- ARSB (arylsulfatase B)
- RABL6 (RAB, member RAS oncogene family like 6)
- SLC35C1 (solute carrier family 35 member C1)
- ELOA2 (elongin A2)
- DIO3 (iodothyronine deiodinase 3)
- KCNK13 (potassium two pore domain channel subfamily K member 13)
- RPAP2 (RNA polymerase II associated protein 2)
- ZNF492 (zinc finger protein 492)
- BATF3 (basic leucine zipper ATF-like transcription factor 3)
- NECTIN2 (nectin cell adhesion molecule 2)
- DBNDD1 (dysbindin domain containing 1)
- SLC9A7 (solute carrier family 9 member A7)
- USP20 (ubiquitin specific peptidase 20)
- EPHA4 (EPH receptor A4)
- AMDHD2 (amidohydrolase domain containing 2)
- EPN1 (epsin 1)
- ZNF415 (zinc finger protein 415)
- LRCH1 (leucine rich repeats and calponin homology domain containing 1)
- PIGQ (phosphatidylinositol glycan anchor biosynthesis class Q)
- ADAM15 (ADAM metallopeptidase domain 15)
- ANKFY1 (ankyrin repeat and FYVE domain containing 1)
- ETV7 (ETS variant transcription factor 7)
- INF2 (inverted formin 2)
- CHRNB2 (cholinergic receptor nicotinic beta 2 subunit)
- MACO1 (macoilin 1)
- BTN2A3P (butyrophilin subfamily 2 member A3, pseudogene)
- THOC6 (THO complex subunit 6)
- GNA13 (G protein subunit alpha 13)
- LDAF1 (lipid droplet assembly factor 1)
- PTPN14 (protein tyrosine phosphatase non-receptor type 14)
- GLS2 (glutaminase 2)
- CUZD1 (CUB and zona pellucida like domains 1)
- KDM8 (lysine demethylase 8 (putative))
- FTCD (formimidoyltransferase cyclodeaminase)
- UNC93B1 (unc-93B1 regulator of TLR signaling)
- PEX26 (peroxisomal biogenesis factor 26)
- FAM186A (family with sequence similarity 186 member A)

Set: suramin sodium-7501
